Organism: Homo sapiens
Source: Enrichr library LINCS L1000 Chem Pert
Set type: genes differentially expressed after treatment with a drug or compound
Resource: https://clue.io/

Up-regulated or higher (70):
ACD AKAP13 APOE ARHGAP19 ARHGAP22 ARHGEF17 CAPG CLCNKB CLN5 CNOT7 CRK CTRB2 CTSE CYP1A2 DCAF11 DDB2 DDX31 DGCR6L EGR1 ELOVL6 ENDOU ESR1 FBXO24 FERMT2 FZD3
GDF10 GOLGA2 GSAP IGSF3 IL6ST INF2 ITGA5 ITGA6 ITSN1 KCNN4 KRT15 KRT16 MGRN1 MLNR MSX1 NOTCH1 NPM1 NRXN2 NSUN6 NUDT9 OAT OCEL1 OR1D2 ORC1 PATJ
PIP PIP4K2A POU4F2 PPP2R5D PRKCI PTPRO RBMS1 SH3BP5 SKIC8 STK38 TAPBPL TBX10 TCP10L3 TFCP2 TGFBR2 TLE6 TMEM161A UBQLN2 WSB1 ZWILCH

Down-regulated or lower (95):
ACAP1 ADCY2 ADGRE3 ADGRE5 AJAP1 AKR1C1 ALDH18A1 ANGPT2 ARAP3 ASGR2 ASPH ASS1 ASTN1 ATP5MJ ATP6V1D BABAM2 BCL7A BEND5 CABP1 CACNA1I CADM4 CALM1 CALR CASP3 CCDC33
CCDC40 CCNA1 CD59 CDC14A CDC25A CDH2 CEBPE CETN3 CHI3L1 CIAO3 CNOT6 CNPY2 CORO1A CPLANE1 CRYAB CSPG5 CYP1A1 CYP2D6 DCP1A DCPS DEGS1 DHRS12 DHRS2 DIAPH1 DKFZP547G183
DOT1L DRAP1 DYRK1B EAF2 EED EGFR ERBB2 ERG EXOC7 FAM162A FAM222B FOLH1 GABRG2 GDI2 GGA1 GNAS GOLGB1 GTPBP4 HBS1L HEPH HNF4A HNRNPM ILRUN KIFBP KPLCE
LAGE3 LINC00574 NOP14-AS1 NTRK2 OXCT1 PPID PPIG PPP1R13B PTK2 RAB27A RSRP1 SACK1E SBSPON SLC35F6 SNCA STAT5B TIMM17B TOP2A ZNF862 ZNF91

Gene set: CPC017 NPC 24H-diphenyleneiodonium chloride-10.0
